Digoxin-11 mg/kg in Corn Oil-Rat-Liver-3d
Rattus norvegicus, Enrichr library DrugMatrix

Set type: genes differentially expressed in rat or human cells and tissues after a compound
Resource: https://ntp.niehs.nih.gov/drugmatrix/

Up-regulated or higher (283):
Orm1, Tor1a, Hao2, Mrps25, Cyb5a, Prdx4, Pbld1, Pold4, Gamt, Cpt1a, Lcat, Slc19a2, Pah, Psma1, Smim14, Sec22b, Prph, Tprg1l, Tsc22d1, Mbl1, Ddx1, HSD3B, Acaa2, Col18a1, Tmem50a,
Bmal1, Srsf5, Csad, Cycs, Pemt, Ubl4a, Txndc15, Tsku, Kansl1l, Slc37a4, Sephs1, Rdh10, Tmem256, Enpp2, Fkbp1a, Acox2, Fmo1, Kynu, Bet1, Atp5mc1, Tacr1, Wfdc2, Fcna, G0s2, Rps10,
Gars1, Tmem176a, Txnip, Nedd4, Psme1, Rarres2, Ugdh, Ldha, Tst, Isyna1, Yipf1, Proc, Ndufb8, Gprc5c, Mpc1, Akr1a1, Mrpl16, Acadvl, Vps29, Shmt2, Rpl23, Cyp2c22, Nit2, Crem, Cpq,
Bckdhb, Ces1c, Cela1, Sult1b1, Ctsc, Serpina3n, Stmp1, Ppif, Dhtkd1, Mrpl15, Cbr4, Spcs3, Cdo1, Timm13, Coa5, Selenbp1, Hsd3b7, Tbca, Azgp1, Sdf2l1, Gdi2, P4hb, Hadh, Pgrmc1, SULT1C1,
Serp1, Hoga1, Cbln1, Samm50, Kdm5b, Nedd8, Gnmt, Slc10a1, Vtn, Bzw1, Tmem205, Pnp, Lrp11, Pdia5, Hikeshi, Uso1, Timm23, Map2k5, Htra1, Itih3, Eif2s1, Selenof, C17h6orf62-ps1, Nubp1, Msrb1,
Fkbp11, Sod2, Farsb, Selenop, Slc16a1, Maob, Acp3, C18h18orf32, Ciao2a, Cyp3a18, Mcee, Lamp1, Atp5f1d, Gstt3, Slc7a9, Pkig, Stac3, Tmt1a, Bkgd, Mrpl17, Sult1a1, A2m, Abcb6, Mgst1, Igfbp3,
Ccs, Serpina3m, Tmed2, Timm21, Hprt1, Manf, Lamtor1, Cmpk1, Dhrs1, Mpst, Gstm1, Prdx1, Alb, Stat2, Got2, Pdia4, Slc2a2, Tfrc, Ttn, Psmb7, Fgb, Pfkfb1, Tat, LOC685548, Slc22a7,
Grpel1, Plg, Akr1c3, Stbd1, Creld2, Isca2, Abcb11, Fabp7, Acadm, Trir, Nrep, Tmbim6, Adora1, Cmbl, Mal2, Copb2, Cth, Baat, Eif4a1, Glyatl2, Hp, Slc25a3, Lsr, Npm1, Cpb2,
Naxe, Pnrc1, Adi1, Cyp2c11, Lrp1, Psmb3, Dcxr, Fahd2a, Ephx1, C13h1orf115, Tuba1b, Cd14, Erp29, Rpl6, Mtch2, Crym, Akr1d1, Ywhah, Scp2, Tmem223, C4bpa, Higd2a, Ppp1cc, Uqcc2, Rpl39,
Psmd13, Cd302, Fh, Tmem14c, Rraga, Adra2b, Slc25a33, Cldn3, LOC302085, Dio1, Vrk3, Acad8, Gsr, Sar1b, Pck1, Tmem97, Bsg, Khk, Rdh16, Ugt2b15, Mat1a, Spp2, Apoa1, Babam2, Psmd11,
Gc, Cdh17, Pmvk, Ldhal1, Cops9, Serf2, Uox, Ndufa10l1, Arf5, Cyp3a23-3a1, Insig2, Hspb8, Slc27a2, Mrpl41, Csrp1, Ppa1, Nipsnap1, Cyp2a2, Akr7a3, Prkd3, Ypel3, Haao, Gsta2, Sigmar1, Pdia3,
Agxt2, Ubqln1, Sult1e1, Nr1h3, Slc22a1, Abhd14b, Tram1, Olr59

Down-regulated or lower (317):
Aadat, Abcc2, Abhd2, Abi1, Acaa1b, Acly, Acsl4, Acss2, Adh1c, Adora3, Adtrp, Akap17a, Akr1c14, Alcam, Aldh6a1, Amfr, Ang, Ankrd13c, Apcs, Apoa5, Apoc1, Apoe, Arhgef3, As3mt, Asgr1,
Aspg, Atf3, Atg101, Atp2b1, Atp5f1a, Atp5f1c, Atp5mc2, Atp5mc3, Atp5mf, Atp5pb, Atp5po, Atp6v1c1, Avpr1a, Bag3, Bri3, Btg2, C1qbp, C1qc, C2, C3, C4bpb, C9, Ca3, Calm2, Canx,
Carhsp1, Cavin3, Ccdc80, Ccl6, Cd74, Cdc50a, Cdh1, Cdip1, CES5, Cfap20, Chst10, Churc1, Clta, Cnot8, Cops4, Copz1, Cp, Cpa1, Cpne3, Crat, Crb3, Ctsf, Ctsl, Cul3, Cxcl12,
Cxxc5, Cyp1a2, Cyp2c6, Cyp2e1, Cyp51, Cyp7a1, Dapk1, Ddhd1, Ddx6, Dgat2, Dnpep, Dpp4, Dpys, Dyrk2, Ebp, Eci3, Eef1b2, Eef2, Ehhadh, Ei24, Eif3h, Emc3, Enpp3, Esd, Etfb,
Ets2, F10, F5, Faap24, Fabp1, Fads1, Fads2, Fah, Fbp1, Fcgrt, Fetub, Fgfr2, Fmo5, Fos, Fth1, Fyttd1, Fzd5, Gabarap, Galnt2, Gbe1, Gckr, Gdf15, Gjb1, Gk, Glod4,
Glod5, Glul, Gne, Gnpnat1, Gsta3, Hibadh, Hmga2, Hmgcs1, Hmgn1, Hnrnpm, Hrg, Hsd17b2, Hsd17b6, Hspa5, Hspa8, Hspe1, Ibsp, Icam2, Id2, Ier2, Ifrd1, Il33, Inhbe, Inpp5b, Ip6k1,
Irf2bpl, Itih4, Jun, Kank1, Klf6, Klf9, Kmo, Laptm4b, Lhpp, Lipc, Lman1, LOC120101643, LOC120102456, Lrp6, Ltap1, Lypla2, Man1a1, Med1, Mgat3, Mmp2, Mpnd, Mrps12, Mrps35, Mrps5, Msmo1,
Mtarc2, Mtdh, Mxd4, Napa, Ndufa3, Ndufb10, Ndufb7, Nfe2l2, Nfib, Nlgn2, Nme1, Nme2, Notch2, Npc2, Nptxr, Nsdhl, Ntmt1, Nudt4, Nupr1, Oaf, Onecut1, Os9, Osgin1, Pabir1, Pacc1,
Papss2, Park7, Pcbp1, Pecr, Pgam1, Pgap2, Pgap6, Pgcka1, Pgrmc2, Phb2, Pigr, Pklr, Plaat3, Plbd2, Plin3, Plpbp, Plpp3, Pon1, Pon2, Popdc2, Ppp1r3c, Prelid1, Prlr, Prodh2, Psma5,
Psmb4, Psmd2, Pts, Pxmp2, Pyroxd2, Rab5if, Rbbp7, Rbis, Rbp1, Reep6, Retsat, RGD1561181, RGD1564906, RGD1565157, Rnase4, Rnaset2, Rnf130, Rpl10, Rpl10a, Rpl29, Rpl32, Rps11, Rps15, Rps17, Rps3a,
Rps6, Rps8, Rpsa, Rrbp1, Sat2, Sc5d, Secisbp2l, Serpina10, Serpina3c, Serping1, Sert1, Sgta, Slc25a25, Slc25a30, Slco2b1, Smad5, Smap2, Smpd1, Snrnp25, Snw1, Sod1, Son, Sptbn1, Srd5a1, Srrm2,
Srsf11, Stard10, Stat3, Stmn1, Stt3b, Sult2a1, Sypl1, Syvn1, Tars1, Tceal8, Tcp1, Thnsl2, Timm8a1, Tmed9, Tmem11, Tmem135, Tpcn1, Tpt1, Tsen34, Tubb4b, Txn1, Ubl3, UGT1A6, Unc5a, Upb1,
Uqcrh, Urah, Urod, Use1, Vdac3, Vegfa, Vkorc1, Vps51, Wbp1l, Wbp2, Xpo7, Yars1, Ybx1, Zbtb7a, Zfand6, Zfhx4, Zfp36l1
